Organism: Mus musculus (genes given as human orthologs)
Source: Harmonizome dataset GEO Signatures of Differentially Expressed Genes for Gene Perturbations
Set type: gene perturbation
Association: gene-gene associations by differential expression of gene A following perturbation of gene B
Measurement: gene expression by microarray

Increased expression (246):
ABHD14B, ACSM2A, ACTG2, ACTR1A, ACTR2, ADI1, ADRM1, AEN, AFM, AGPAT1, AGR3, AKR1C4, ANGPTL2, ANKRD33B, ANXA3, APOBEC2, APOBEC3B, ARHGAP31, ART3, ATG5, ATM, ATP13A2, ATP5F1B, ATP6V0C, ATXN7L1,
BACH2, BAG3, BIRC2, BMP7, BMPR2, BSCL2, BSDC1, BTN1A1, C3, CACNA1S, CACNB3, CASP1, CASP3, CASP4, CASP7, CBX7, CCDC117, CCL25, CCNB1IP1, CCNE2, CD109, CD72, CDCP1, CDK1, CDK16,
CDK6, CEBPA, CEBPD, CEP57L1, CFDP1, CHML, CHRNE, CLDN23, CLTA, CLU, CMA1, CMC4, COG4, COMMD4, CPA3, CST7, CTNND1, CXCL3, CXCR4, CXCR5, CYFIP1, CYP4F2, DACT1, DDO, DERL3,
DHX8, DLL4, DNAJB1, DNAJB4, DNAJC27, DNAJC4, DNASE1L1, DNTT, DRAM2, EDEM3, EEA1, EIF2AK2, EPHA2, EPHA3, EPS8L1, EPSTI1, EXOSC8, EZH1, F2RL1, FASN, FBXL15, FBXO11, FBXO31, FEM1B, FGFR2,
FHDC1, GCK, GGH, GPM6B, GRHL1, GZMK, HOXB6, HPRT1, HSPB1, HSPH1, HUNK, IER5L, IL10, IL1R2, IL21, IRAK4, KARS1, KHDC1L, KLK4, LAD1, LAG3, LCLAT1, LETMD1, LTN1, LYAR,
MARCKSL1, MARVELD2, MBOAT2, MCUB, METAP1, MGA, MLH1, MMP9, MNS1, MRPL16, MRPL37, MRPL49, MST1, MTMR9, MYH3, NAIP, NAV2, NCMAP, NFIL3, NLRX1, NOP9, NPRL2, NT5E, OLFML2B, PARD6B,
PARP3, PCDHB14, PCLAF, PCNX3, PDIA3, PDK3, PEBP1, PENK, PGLYRP1, PHF1, PIGC, PIGS, POLA1, PPME1, PRKDC, PRSS16, PTGER2, PTPRA, PYCR1, RAB20, RAB6B, RASSF9, RBPJL, REC8, RELN,
RER1, RHOT2, RIN2, RNPEP, RPLP0, RSAD2, RUVBL2, SAXO4, SCIN, SCX, SDC2, SEH1L, SELENOM, SGO1, SH3GL1, SHC1, SLC12A5, SLC12A6, SLC15A3, SLC19A2, SLC24A3, SLC35B1, SLPI, SMG6, SMPDL3A,
SOCS3, SOSTDC1, SP5, SPCS3, SPMAP2, SPP1, SRC, SRI, STX5, SWI5, SYCP3, TANC1, TBX6, TESK2, TFF1, TGFBR2, TGM1, TGM2, TLCD2, TM2D3, TMBIM1, TMEM176A, TMEM176B, TNFRSF17, TRAK1,
TRAPPC6A, TRIM6-TRIM34, TTN, TXNDC5, UBE2D4, UBE2L6, UBXN2B, UNC50, USP18, VEGFA, WASF2, WNK2, WNT11, WNT2, WNT6, ZBP1, ZDHHC8, ZFAND1, ZFX, ZMYM3, ZNF292

Decreased expression (233):
ABCB4, ABHD3, ACACB, ACSS2, ADAT2, ADCY4, ADCY6, ADH1C, ADM, ADORA1, AFP, AKAP8, ANKRD44, APOE, APPL2, ARAP2, ARL4C, ASNS, ATP8A2, AZIN1, BAIAP3, BARX2, BIK, BPIFA2, BRPF1,
CAP2, CAPN3, CAV1, CCL28, CCPG1, CCR2, CCR9, CD160, CD19, CD244, CDK2, CELF2, CHDH, CHRDL2, CLYBL, CMC2, COA5, CTSE, CTSV, CUZD1, CXCR6, DENND4C, DNAAF4, DPH5, DPPA4,
DPYS, DUSP22, DVL2, DZIP1, EDF1, EEF1D, EHD3, EHD4, ELOVL7, EMP1, ENO2, ESD, F2, F2R, FAM114A1, FASLG, FBXO42, FER, FZD9, GABRA2, GABRR2, GADD45A, GBP3, GDPD3, GJA5,
GNB4, GPR162, GPR180, GPR83, GREB1, GRIN2C, HAL, HCLS1, HDAC6, HEBP1, HEMK1, HHEX, HS3ST1, HSPG2, HTRA3, HYPK, ID2, IER3, IFI44, IFI44L, IFT57, IFT70B, IL17RB, IL4, IL7R,
IRF6, ISLR, KANSL1, KAT2A, KATNA1, KCTD12, KDM3A, KRTCAP2, LATS1, LDB3, LHX5, LMO4, LOC102288414, LOC728392, LTK, LYPD1, LYPLAL1, LYSMD2, LYST, MAGOH, MANEAL, MAP3K21, MAP4K2, MAP7, MARCHF7,
MARK1, MAT2A, MFN2, MICU1, MXRA8, MYL12B, MYOC, NBEA, NDUFAB1, NDUFS2, NDUFV2, NEDD8, NEUROG3, NTN4, NTNG2, NUP35, OPN1SW, PADI2, PAICS, PAQR4, PAX3, PBX4, PCSK5, PHETA2, PITPNM1,
PLA2G4F, PLGRKT, PQBP1, PRICKLE1, PRKD3, PSMD14, PSMG1, PSTPIP2, PTP4A3, PTTG1, PUM2, PUS1, PYROXD1, QPCT, RAB12, RAB4A, RABL3, RAD54L, RAMP1, RANBP3, RASGRF2, RELL2, RETREG2, RIDA, RIPK4,
RPF2, RRP12, RRP9, RSPO2, RWDD3, S1PR1, SAXO6, SEMA6C, SERPINB8, SGK1, SLC20A1, SLC25A26, SLC5A3, SLC5A6, SLC7A2, SLC9B1, SMARCAD1, SOAT2, SORD, SPIB, SPICE1, ST3GAL6, STARD4, STX2, SUMO2,
SYNE2, SYNPR, TAGLN3, TBX21, TCEAL8, TFCP2, TGDS, THUMPD3, TIPE1, TKTL1, TM6SF1, TMCO6, TMEM87A, TNFRSF14, TNRC6A, TPBG, TRIM11, TRIM13, TRPM1, TRUB2, TSC22D3, TSPYL4, TYRO3, VAMP5, VASN,
VAT1, VPS45, WLS, XRCC6, YWHAG, ZAN, ZBTB16, ZNF639

Set: HDAC6_KO_GSE27896_383_mouse_Foxp3+ T-regulatory cells
Study: GSE27896
Link: http://www.ncbi.nlm.nih.gov/geo/query/acc.cgi?acc=GSE27896
